Gene set: CC-08-JZ09_10uM
Species: Homo sapiens
Database: Harmonizome dataset NIBR DRUG-seq U2OS MoA Box Gene Expression Profiles
Description: Dose=10uM, Dykellic Acid, Apoptosis Inhibitors;IL-4 Production Inhibitors;IL-2 Production Inhibitors targeting IL2, IL4 (Novartis, 6397984)
Link: https://pubchem.ncbi.nlm.nih.gov/compound/6397984
Set type: drug perturbation
Association: gene-drug perturbation associations by differential expression of gene following drug perturbation
Measurement: gene expression by RNA-seq

Increased expression (14):
LMNA, THOC6, SNU13, RHOG, CD63, TIMM8B, S100A6, RPS11, S100A2, PSMB3, CYP4F2, RPS28, SENP1, ATP5F1E

Decreased expression (16):
TYK2, DHRS2, POTEF, PKM, USP11, PNMA1, TRAPPC1, EEF2, PTGES3, HAPLN3, TSPAN3, VCP, PHGDH, HNRNPC, ENO1, HSP90AB1
